# Ezh2 (DataSet_11_276)

Organism: Mus musculus
Source: KnockTF
Method: differential expression after knockdown or knockout of a transcription factor or cofactor; direction is not given

Most changed genes, in the source's order (200):
Gal3st2, Tmem158, Ctnnb1, Cfd, C3, Mc2r, Sparcl1, Oas2, Cyfip2, Rnf43, Mx2, H2-M1, Oas1a, Serpina3g, Tnfrsf19, Ifi205, Prl2c5, Pnma2, Msln, Slc25a34, Rtn4rl2, Cd36, Grik2, Nrsn1, Gzmc,
Plin1, Adipoq, Lrrc10b, Adamts15, Gria4, 1600014C23Rik, Cbln1, Ifi44, Eln, R3hdml, Lingo4, Scn4b, Ina, Ca3, Cidec, Gnmt, Gm12250, Ptafr, Rgs13, Stmn2, Pilrb1, Prtn3, Fn3k, Ahrr, Hsd17b14,
Slc16a12, Isg15, Spint1, Slc22a4, Fam107a, Sowahd, Lipg, Lbp, Pilrb2, Tspan32, Disc1, Tmem25, Adamdec1, Dkk2, Tlr8, Usp18, Trpc4, Acot1, Sox6, Stx1b, Ccl22, Gm16998, Iah1, Cntnap5b, Gbgt1,
Gm13446, Gm13710, Lrrc7, Otol1, Abcc12, BC030500, Chst5, Il27ra, Rfx4, Qrich2, Gm9199, L3mbtl4, Hhex, Asmt, Arl11, Pilra, Magel2, Ptch2, 5830418P13Rik, Agtr1a, Snhg9, Gm13749, Slco2b1, Fmnl1, Ca2,
Sp100, Mlxipl, Sp110, Tfec, Myo1g, Gm5086, H2-Q10, Oasl2, Hsd3b6, Ms4a4b, Trim38, Acoxl, Crygn, Ibsp, Ptprq, Cldn7, Tdrd9, Hopx, Rbp1, Ddx60, C4bp, Gm10714, Nron, AI504432, Bank1,
Gm15471, Mcoln2, Grik3, Tal2, Afp, Clec5a, Vmn1r5, Ccdc8, Homer2, Itgax, Ppm1n, Tph1, 1700029H14Rik, Mboat4, D030045P18Rik, Moxd1, Tyms-ps, Ybx2, Blk, Cmtm5, Fgf9, Gm5464, Itih3, Sox7, Cyp11b2,
Mapk8ip2, Npcd, Cd200r4, Rnf39, Slc25a2, Adrb1, Slc22a8, Tbx10, Gpr50, Nfe2, Col9a1, Ccl11, Gsta4, Alox5ap, Pdzrn4, Pcdhgb4, Trp53i11, Rasl10b, Ccdc3, Celsr3, Fhit, Bmx, Pag1, Ifit1, Casq2,
Gm6525, D4Ertd617e, Bhlha15, Adprhl1, Icosl, Scgb3a1, Mat1a, Saxo4, 5730416F02Rik, Fbln7, Ccdc88c, Wnt5b, Nr4a3, Gm5886, Olr1, Camk1g, Tshr, 5031434C07Rik, Clcn1, Apoe, Cxcr6, Abi3bp, Gramd2a, Pkhd1l1, Kbtbd11
